Gene list: BRD-K42635745_-666_MCF7_6.0_h_10.0_um
Species: Homo sapiens
Database: Harmonizome dataset LINCS L1000 CMAP Signatures of Differentially Expressed Genes for Small Molecules
Set type: small molecule perturbation
Association: gene-small molecule associations by differential expression of gene following small molecule perturbation
Measurement: gene expression by L1000 assay

Increased expression (10):
- 1060P11.3
- ADAMTS1 (ADAM metallopeptidase with thrombospondin type 1 motif 1)
- CXCL6 (C-X-C motif chemokine ligand 6)
- DDX3Y (DEAD-box helicase 3 Y-linked)
- HMOX1 (heme oxygenase 1)
- INSIG1 (insulin induced gene 1)
- KDM5D (lysine demethylase 5D)
- ME1 (malic enzyme 1)
- MSMO1 (methylsterol monooxygenase 1)
- SLC2A3 (solute carrier family 2 member 3)

Decreased expression (7):
AMFR ASCL1 EIF5A TCL1A DTX4 SPOCK1 ANO1
